Set: tretinoin DB00755 mouse GSE484 sample 2826
Species: Mus musculus
Database: Enrichr library Drug Perturbations from GEO
Study: GSE484
Set type: genes differentially expressed after treatment with a drug or compound
Resource: http://www.ncbi.nlm.nih.gov/geo/

Up-regulated or higher (314):
A430005L14Rik, Acaa1a, Acaa2, Acot1, Adarb1, Ager, Akirin2, Anapc11, Anxa3, Anxa5, Apoe, App, Arf1, Arglu1, Arl2bp, Arxes2, Atox1, Atp1b3, Atp5f1c, Atp5if1, Atp5mj, Atp6v0b, Aup1, Btf3, C78339,
Capzb, Cbfb, Ccl21a, Ccl9, Ccn2, Cct7, Cd164, Cd24a, Cd9, Cd99, Cebpa, Cebpb, Cebpd, Ces1d, Chchd10, Chd4, Chi3l1, Chuk, Cldn3, Clic3, Clic4, Clk1, Clptm1, Cmtm8, Col6a1,
Colgalt1, Copb2, Cox17, Cox5b, Cox6a1, Cox6a2, Cox7a2l, Cox7c, Csde1, Csnk1g2, Cstb, Ctnnb1, Ctnnd1, Ctsd, Ctsh, Ctss, Cxxc1, Cyba, Cyc1, Cyp2f2, Cyp4b1, Cystm1, Dipk2a, Dnaaf10, Dnaja1,
Dscaml1, Dynll1, Egln2, Eif1b, Eif2s3x, Eif3g, Eif3j1, Eif4a2, Elob, Emp1, Erdr1x, F2rl1, Fdx1, Fgfr2, Fnta, Fth1, Ftl1-ps2, Fzd2, Gja1, Glrx3, Gm11353, Gm4983, Gm6570, Gm9292, Gng5,
Gorasp2, Gpr12, Gps1, Gpx3, Grcc10, Gsn, H2af-ps2, Hc, Higd2a, Hmgn1, Hnrnpk, Hopx, Hpcal1, Hsd17b4, Hspa5, Ier2, Ier3, Ift88, Igf2bp2, Imp3, Igfbp6, Igkv6-23, Inmt, Irx3, Itm2b,
Bri3, Jtb, Klf6, Krtcap2, Laptm4a, Lats2, Ldaf1, Ldb2, Limch1, Lims1, Llgl2, Lmo4, Lmo7, LOC674800, Lsm14a, Lsm4, Ly6a, Lypla2, Maf1, Manf, Matn4, Matr3, Mbnl1, Mcrip1, Mdfic,
Meox2, Mettl9, Mfge8, Mgp, Mllt3, Mpeg1, Mrpl52, Mt1, Mt2, Psap, Mthfs, Muc1, Napa, Napsa, Ncbp2as2, Ndfip1, Ndufa11, Ndufa7, Ndufb5, Nelfa, Nop10, Npc1, Npc2, Ear2, Nras,
Nup107, Ostf1, Park7, Pfkl, Pgm2, Pgrmc1, Plp2, Pltp, Ppdpf, Ppp1r18, Ppp3r1, Ppp4c, Prdx5, Psma3, Psmd5, Ptov1, Ptp4a1, Ptprf, Ptpru, Rab5if, Rab6a, Rabac1, Rac2, Rack1, Ralbp1,
Rbp1, Retreg1, Rflnb, Rgcc, Rin2, Rnaset2a, Rnf11, Rnf141, Romo1, Rpl13, Rpl18, Rpl22l1, Rpl27a-ps4, Rpl34, Rpl36, Rpl37, Rpl37a, Rpl5, Rpl8, Rplp0, Rplp1, Rps10, Rps11, Rps15a, Rps16-ps2,
Rps17, Rps18-ps6, Rps19, Rps2, Rps26, Rps3, Rps5, Rps6, Rragc, Rsrp1, Rxrb, S100a6, S100a8, Saraf, Scd1, Scgb1a1, Sdhb, Sdhd, Sec11a, Sec61b, Selenbp1, Sem1, Sema4f, Septin7, Serp1,
Serpina3g, Serpina3n, Sf3b5, Sft2d1, Sftpc, Sh3bgrl, Slc34a2, Slc39a4, Smad4, Smpdl3a, Snai2, Snx4, Sod1, Spg21, Spns1, Srpra, Srsf6, St8sia4, Stx4a, Stx5a, Sypl1, Tacstd2, Tcf21, Thbs1, Timm23,
Timp3, Tmed4, Tmed7, Tmem165, Tmem176a, Tmem176b, Tmem205, Tmem223, Tmem234, Tmem259, Tmod3, Top1, Tpgs2, Tpp1, Tpt1, Tradd, Trpc4ap, Tspo, Txn1, Ubb, Ube2g1, Ube2l3, Ube2r2, Ubl3, Unc50,
Uqcrc2, Uqcrq, Vmp1, Vps28, Vps35, Wdr45, Wfdc2, Xbp1, Xpr1, Ybx1, Yipf3, Ypel3, Ywhag, Zmynd11

Down-regulated or lower (286):
Cdc42, Cdkn2c, Cfl1, Mapk3, Jund, Macf1, H2-Q7, Sprr2e, Prc1, Fkbp1a, Rpl7, Rarres2, Atp6v0c, Pdia3, Eif2ak1, Pabpc1, Fstl1, Nutf2, Slc25a39, Reck, Taldo1, Psat1, Cnn2, Tnc, Rpl19,
Calm1, Tkt, Tie1, Crtap, Phlda1, Kif20a, Tuba1c, Ap2m1, Fhl1, Tuba1b, Gsto1, Myl4, Adcy4, Ssrp1, Tagln2, Cd74, Tmsb4x, Rps23, Anxa6, Sprr2g, Ldha, Ammecr1l, Dpt, Banf1, Sprr2b,
Rac1, Sox18, Irf1, Rpl3, Rad21, Ccnd3, Bcap31, Cnn1, Atp6v0d1, Hba-a1, Psmd7, Drg1, Hmgb3, Sf3a2, Anln, H1f10, Birc5, Ugdh, Actc1, Sptan1, Col1a1, Gpc3, H2-D1, Polr2m, Col4a2,
Ly6c1, H2-T13, Sparcl1, Atp6v0e2, Tomm7, Clic1, Npnt, Rbm42, Htra1, Hba-a2, Hmgn2-ps1, Ltbp2, Ppia, Krt4, Ezh2, Hbb-b2, Acta1, Cs, Plec, Rps27rt, Ndufs2, Rnf10, Atp5po, Fdps, Hnrnph1,
Notch3, Sun2, Alas2, Krt6a, Ly6e, Elovl5, Lgals1, Spag7, Txndc5, Cops6, Myh9, Psmd1, Rps28, Hdlbp, Sar1a, Plk2, Serpinb6a, Apcdd1, Pcna, Rpl28, Myadm, Tuba1a, Elavl1, Psca, Igfbp2,
Myh11, Adh1, Rbm4b, Hbb-b1, Col5a2, Itgb1, Vegfd, Tent5c, Tgfbi, Kdelr1, Fbln2, Epn2, Anxa11, Cdk1, Ywhaz, Nisch, Mfap4, Ckb, Cd34, Sars1, Crip2, Prdx4, Dmtn, Slc4a1, Copa,
Emp2, Rpl41, Sparc, Mylk, Prcc, Ifitm3, Maged1, Cnn3, Cd81, Idh2, Rpl7a, Ubc, Sec61g, H19, Ywhah, Coro1c, Tmem109, Arhgdia, Cavin1, Acly, Dpf2, Sqle, Sprr1b, Mdk, Atp5f1a,
Myl7, Epb41, Bak1, Fermt2, Eef1a1, Col1a2, Gabarap, Dync1h1, Islr, Hsp90ab1, Vasp, Actg2, Adipor2, Ptms, Polr2a, Tnnc1, Stmn1, Trim28, Hspg2, H3f3b, Kif23, H2az1, Marcksl1, Cog6, Nucleolin,
Anxa2, Fscn1, Nckap1, Csrp1, Hnrnpl, Rpl21, Nrep, B2m, Prdx1, Srrt, Tmsb10, Rere, Igfbp4, Tram1, Mir686, Nomo1, Cks2, Myl1, Serping1, Chtf8, Ap1s1, Ppp2r1a, H3f3a, Brk1, Ltbp4,
Snrp1c-ps2, H2-K2, Stxbp1, Aplp2, Cdc20, Aldoa, Mest, Rbm3, Mki67, Ccnb2, H6pd, Marveld1, Eng, Capns1, H2az2, Mfap2, Actg1, Nudt3, H1f0, Eif4a3, Myl12b, Atp5f1e, Ccna2, Ca2, H2ac6,
Gapdh, Prkar1a, Kif22, Acta2, Akr1a1, Nucb1, Nfib, Ptma, Top2a, Ramp2, Dhrs1, Thrap3, H2ax, Rnf26, Papss1, Srsf2, Supt6, Igf2r, Rcan1, Arhgap1, Col3a1, S100a11, Anapc5, Plk3, Dlk1,
Nono, H2-K1, H2-Aa, Maged2, Cdc42ep4, Gltp, Bpgm, Sprr2a1, Laptm4b, Ddb1, Hk1
